Organism: Homo sapiens
Source: Enrichr library LINCS L1000 Chem Pert
Set type: genes differentially expressed after treatment with a drug or compound
Resource: https://clue.io/

Up-regulated or higher (94):
ABR ACO2 ADCY2 ADCYAP1 ALG12 APEH APOE ASRGL1 ATP2A3 BABAM2 BFSP2 BSPRY C2CD5 C5 CA14 CBLL1 CCDC144A CCL25 CDC45 CDHR1 CEP83 CFH CHST5 CNTN1 COIL
CRY2 CSHL1 CYP1A2 CYP2A7 CYP3A43 DEXI DHX38 DHX9 DICER1 DLK2 DPM2 DR1 EDA EDNRB EMILIN1 ENTREP3 EPOR EPS8 ERLIN1 FAM184A FBXO11 FRS3 GADD45A GATA3 GBE1
GRIK1 GRM4 GSDME GYS1 HSP90B1 HSPH1 IGFBP1 IGHM ITGB3 MAGOHB MAIP1 MAPKAPK5-AS1 MELK MNAT1 NPBWR2 NPEPL1 NQO2 NR0B1 NR0B2 NR2F6 OSER1 PHGDH PLS1 PMP22 PNLIPRP2
PPP1R14B PSMA7 PTK2B PTMA RFX1 SLC14A2 SOX11 ST3GAL6 TCERG1 THAP11 TPM1 UBE2L6 UTP25 VCAN WASHC3 ZWILCH ZWINT ZXDB ZXDC

Down-regulated or lower (42):
- EGFR (epidermal growth factor receptor)
- ATP2B1 (ATPase plasma membrane Ca2+ transporting 1)
- MTCL1 (microtubule crosslinking factor 1)
- KATNA1 (katanin catalytic subunit A1)
- HTR3A (5-hydroxytryptamine receptor 3A)
- AGPAT1 (1-acylglycerol-3-phosphate O-acyltransferase 1)
- GINS2 (GINS complex subunit 2)
- FGA (fibrinogen alpha chain)
- MCTP1 (multiple C2 and transmembrane domain containing 1)
- SEC22B (SEC22 homolog B, vesicle trafficking protein)
- DRD1 (dopamine receptor D1)
- NR4A3 (nuclear receptor subfamily 4 group A member 3)
- EGFL6 (EGF like domain multiple 6)
- DLGAP4 (DLG associated protein 4)
- ADCY2 (adenylate cyclase 2)
- AKR1C1 (aldo-keto reductase family 1 member C1)
- HFE (homeostatic iron regulator)
- USP22 (ubiquitin specific peptidase 22)
- PPIA (peptidylprolyl isomerase A)
- DPYSL4 (dihydropyrimidinase like 4)
- CDC27 (cell division cycle 27)
- ADAM17 (ADAM metallopeptidase domain 17)
- LSR (lipolysis stimulated lipoprotein receptor)
- H2BC8 (H2B clustered histone 8)
- KIR2DS5 (killer cell immunoglobulin like receptor, two Ig domains and short cytoplasmic tail 5)
- PRKCI (protein kinase C iota)
- CDK8 (cyclin dependent kinase 8)
- CNIH1 (cornichon family member 1)
- COPS8 (COP9 signalosome subunit 8)
- APOBEC3C (apolipoprotein B mRNA editing enzyme catalytic subunit 3C)
- CYB5R2 (cytochrome b5 reductase 2)
- DGCR5 (DiGeorge syndrome critical region gene 5)
- HMOX1 (heme oxygenase 1)
- HAVCR1 (hepatitis A virus cellular receptor 1)
- DTNA (dystrobrevin alpha)
- ITGA2 (integrin subunit alpha 2)
- KCND2 (potassium voltage-gated channel subfamily D member 2)
- ITGB5 (integrin subunit beta 5)
- CRIM1 (cysteine rich transmembrane BMP regulator 1)
- BTD (biotinidase)
- TMEM94 (transmembrane protein 94)
- KLHL20 (kelch like family member 20)

Set: CPC015 A375 6H-fluphenazine-n-2-chloroethane, dihydrochloride-10.0
